Gene set: LJP006 HS578T 24H-NVP-TAE684-3.33
Species: Homo sapiens
Database: Enrichr library LINCS L1000 Chem Pert
Set type: genes differentially expressed after treatment with a drug or compound
Resource: https://clue.io/

Up-regulated or higher (87):
NDRG1, ZNF395, GRN, CCNG1, SULT1A1, SELENBP1, KLHL24, FLRT3, HMGN4, H2BC12L, CREB1, IFITM1, NXN, SOX4, DACH1, HPGD, RASA4, DMBT1, EGFL6, LGALS3, MAGED2, MXI1, PRDX2, IFITM2, PBX1,
H2AC6, CD24, TMT1A, TXNIP, MAF, H2BC12, EFNA1, CRABP2, OBSL1, AMACR, CD58, LAMP2, SLC5A3, NCAM1, SATB1, DCHS1, RPS27L, CCND2, S100A4, RPL31, SPON2, ASS1, HMGCS1, CADM1, CUTA,
TPP1, H2BC5, ATP2B4, FOXO4, PDIA5, SAT1, CFB, YPEL5, SEMA6A, ZCCHC24, ABCC4, AGL, QPRT, EVL, FZD7, SLC35E2B, PCP4, CCNG2, NTS, CEACAM6, RFX5, GPNMB, ASPN, LUM, ARHGEF3,
SLC26A2, CXADR, VAT1, RPL28, COLEC12, P4HTM, SCD, PCMTD2, E2F2, ST6GAL1, SELENOP, ZNF292

Down-regulated or lower (107):
- ADM (adrenomedullin)
- AMIGO2 (adhesion molecule with Ig like domain 2)
- ASF1B (anti-silencing function 1B histone chaperone)
- ASPH (aspartate beta-hydroxylase)
- ATAD2 (ATPase family AAA domain containing 2)
- ATP1B1 (ATPase Na+/K+ transporting subunit beta 1)
- AXL (AXL receptor tyrosine kinase)
- BRCA1 (BRCA1 DNA repair associated)
- CAV2 (caveolin 2)
- CCN1 (cellular communication network factor 1)
- CCN2 (cellular communication network factor 2)
- CCNA2 (cyclin A2)
- CCND1 (cyclin D1)
- CDC25A (cell division cycle 25A)
- CDC45 (cell division cycle 45)
- CDC6 (cell division cycle 6)
- CDCA4 (cell division cycle associated 4)
- CDK1 (cyclin dependent kinase 1)
- CENPU (centromere protein U)
- CKS1B (CDC28 protein kinase regulatory subunit 1B)
- CTPS1 (CTP synthase 1)
- DEPP1 (DEPP autophagy regulator 1)
- DKK1 (dickkopf Wnt signaling pathway inhibitor 1)
- DLK1 (delta like non-canonical Notch ligand 1)
- DTL (denticleless E3 ubiquitin protein ligase adapter)
- DUSP2 (dual specificity phosphatase 2)
- DUSP6 (dual specificity phosphatase 6)
- EDN1 (endothelin 1)
- EFEMP1 (EGF-like fibulin extracellular matrix protein 1)
- EGR3 (early growth response 3)
- ENC1 (ectodermal-neural cortex 1)
- EPHA2 (EPH receptor A2)
- ETV1 (ETS variant transcription factor 1)
- EXO1 (exonuclease 1)
- F3 (coagulation factor III, tissue factor)
- FANCI (FA complementation group I)
- FEN1 (flap structure-specific endonuclease 1)
- FHL2 (four and a half LIM domains 2)
- FOSL1 (FOS like 1, AP-1 transcription factor subunit)
- GADD45B (growth arrest and DNA damage inducible beta)
- GGH (gamma-glutamyl hydrolase)
- GINS1 (GINS complex subunit 1)
- GINS2 (GINS complex subunit 2)
- GNAS (GNAS complex locus)
- HES1 (hes family bHLH transcription factor 1)
- IGF2BP3 (insulin like growth factor 2 mRNA binding protein 3)
- IGL (immunoglobulin lambda locus)
- LIG1 (DNA ligase 1)
- LYZ (lysozyme)
- MAFF (MAF bZIP transcription factor F)
- MCL1 (MCL1 apoptosis regulator, BCL2 family member)
- MCM10 (minichromosome maintenance 10 replication initiation factor)
- MCM2 (minichromosome maintenance complex component 2)
- MCM3 (minichromosome maintenance complex component 3)
- MCM4 (minichromosome maintenance complex component 4)
- MCM5 (minichromosome maintenance complex component 5)
- MCM6 (minichromosome maintenance complex component 6)
- MCM7 (minichromosome maintenance complex component 7)
- MELK (maternal embryonic leucine zipper kinase)
- MYBL1 (MYB proto-oncogene like 1)
- MYBL2 (MYB proto-oncogene like 2)
- MYO10 (myosin X)
- NAV3 (neuron navigator 3)
- NEDD9 (neural precursor cell expressed, developmentally down-regulated 9)
- NET1 (neuroepithelial cell transforming 1)
- NUDT15 (nudix hydrolase 15)
- PCNA (proliferating cell nuclear antigen)
- PEG3 (paternally expressed 3)
- PEX11A (peroxisomal biogenesis factor 11 alpha)
- PHLDA2 (pleckstrin homology like domain family A member 2)
- PLAUR (plasminogen activator, urokinase receptor)
- PMAIP1 (phorbol-12-myristate-13-acetate-induced protein 1)
- POLE2 (DNA polymerase epsilon 2, accessory subunit)
- POLR1G (RNA polymerase I subunit G)
- PRKDC (protein kinase, DNA-activated, catalytic subunit)
- PRPF4 (pre-mRNA splicing tri-snRNP complex factor PRPF4)
- PSMC3IP (PSMC3 interacting protein)
- PTX3 (pentraxin 3)
- RAD51 (RAD51 recombinase)
- RAD51AP1 (RAD51 associated protein 1)
- RANBP1 (RAN binding protein 1)
- RCAN1 (regulator of calcineurin 1)
- RFC3 (replication factor C subunit 3)
- RFWD3 (ring finger and WD repeat domain 3)
- RGS4 (regulator of G protein signaling 4)
- RRM2 (ribonucleotide reductase regulatory subunit M2)
- S100P (S100 calcium binding protein P)
- SCGB2A1 (secretoglobin family 2A member 1)
- SERPINB9 (serpin family B member 9)
- SERPINE1 (serpin family E member 1)
- SHCBP1 (SHC binding and spindle associated 1)
- SLC16A3 (solute carrier family 16 member 3)
- SLC20A1 (solute carrier family 20 member 1)
- SLC25A32 (solute carrier family 25 member 32)
- SMC2 (structural maintenance of chromosomes 2)
- STIL (STIL centriolar assembly protein)
- SUV39H1 (SUV39H1 histone lysine methyltransferase)
- TAGLN (transgelin)
- THBS1 (thrombospondin 1)
- TIMELESS (timeless circadian regulator)
- TK1 (thymidine kinase 1)
- TMPO (thymopoietin)
- TNFAIP3 (TNF alpha induced protein 3)
- TRIP13 (thyroid hormone receptor interactor 13)
- TUBB3 (tubulin beta 3 class III)
- TYMS (thymidylate synthetase)
- ZWINT (ZW10 interacting kinetochore protein)
